CPC019 PC3 6H-BRD-K85818861-10.0
Homo sapiens, Enrichr library LINCS L1000 Chem Pert

Set type: genes differentially expressed after treatment with a drug or compound
Resource: https://clue.io/

Up-regulated or higher (44):
- COX7B (cytochrome c oxidase subunit 7B)
- PTK2B (protein tyrosine kinase 2 beta)
- CLTA (clathrin light chain A)
- NAXD (NAD(P)HX dehydratase)
- NOS3 (nitric oxide synthase 3)
- NOTCH1 (notch receptor 1)
- ENDOU (endonuclease, poly(U) specific)
- CDHR1 (cadherin related family member 1)
- CIZ1 (CDKN1A interacting zinc finger protein 1)
- CHKB (choline kinase beta)
- ATP2B1 (ATPase plasma membrane Ca2+ transporting 1)
- ZSCAN16 (zinc finger and SCAN domain containing 16)
- C5 (complement C5)
- EAPP (E2F associated phosphoprotein)
- NNT (nicotinamide nucleotide transhydrogenase)
- ZSCAN12 (zinc finger and SCAN domain containing 12)
- PEA15 (proliferation and apoptosis adaptor protein 15)
- ZYX (zyxin)
- CACYBP (calcyclin binding protein)
- CMAS (cytidine monophosphate N-acetylneuraminic acid synthetase)
- C6orf62 (chromosome 6 open reading frame 62)
- NUBP2 (NUBP iron-sulfur cluster assembly factor 2, cytosolic)
- CLEC11A (C-type lectin domain containing 11A)
- LRPAP1 (LDL receptor related protein associated protein 1)
- SMNDC1 (survival motor neuron domain containing 1)
- ADH5 (alcohol dehydrogenase 5 (class III), chi polypeptide)
- CALHM2 (calcium homeostasis modulator family member 2)
- DSG2 (desmoglein 2)
- COX7A2 (cytochrome c oxidase subunit 7A2)
- FOXC2 (forkhead box C2)
- GNB5 (G protein subunit beta 5)
- ARHGAP28 (Rho GTPase activating protein 28)
- CBFA2T2 (CBFA2/RUNX1 partner transcriptional co-repressor 2)
- BATF (basic leucine zipper ATF-like transcription factor)
- CLOCK (clock circadian regulator)
- UBE2C (ubiquitin conjugating enzyme E2 C)
- HSD17B11 (hydroxysteroid 17-beta dehydrogenase 11)
- DICER1 (dicer 1, ribonuclease III)
- IKZF1 (IKAROS family zinc finger 1)
- CHRDL1 (chordin like 1)
- EDA (ectodysplasin A)
- FAIM (Fas apoptotic inhibitory molecule)
- CCR9 (C-C motif chemokine receptor 9)
- APOE (apolipoprotein E)

Down-regulated or lower (9):
- LSR (lipolysis stimulated lipoprotein receptor)
- KAZALD1 (Kazal type serine peptidase inhibitor domain 1)
- EED (embryonic ectoderm development)
- RECK (reversion inducing cysteine rich protein with kazal motifs)
- TGM1 (transglutaminase 1)
- CALM1 (calmodulin 1)
- MAPKAPK2 (MAPK activated protein kinase 2)
- ZC2HC1C (zinc finger C2HC-type containing 1C)
- TERF2IP (TERF2 interacting protein)
